INTS4
Homo sapiens, Harmonizome dataset LINCS L1000 CMAP CRISPR Knockout Consensus Signatures

integrator complex subunit 4. INTS4 is a subunit of the Integrator complex, which associates with the C-terminal domain of RNA polymerase II large subunit (POLR2A; MIM 180660) and mediates 3-prime end processing of small nuclear RNAs U1 (RNU1; MIM 180680) and U2 (RNU2; MIM 180690) (Baillat et al., 2005 [PubMed 16239144]).[supplied by OMIM, Mar 2008] (NCBI Entrez Gene Database, 92105)

Link: https://ncbi.nlm.nih.gov/gene/92105
Set type: gene perturbation
Association: gene-gene associations by differential expression of gene A following perturbation of gene B
Measurement: gene expression by L1000 assay

Increased expression (250):
S100A8, IFI27, GNAS, ATP6V1D, RNF167, LGALS3BP, KRT81, S100A9, GPRC5A, MX1, CXCL13, IFI6, TGFBI, GUSBP3, ZNF91, CHGB, AKR1B10, IFI44L, KYNU, XIC, CA12, COG7, DKK1, ABCA1, SERPINB2,
CXCL8, PI3, RRAGD, CADM1, PTHLH, SPOCK1, EGR1, FN1, ZMAT3, NRN1, TNFAIP3, MVP, MT1X, CLTB, ITGA3, ADM, AHNAK2, AMIGO2, OLFML2A, SPRR1B, EIF2S3, PTGER4, NDRG4, SPRR3, IKBKE,
TNC, MIR22HG, XAF1, CX3CR1, NRCAM, LAMP3, SLC6A14, TPM4, ISG15, IKZF1, HMOX1, KRT6A, NPIPB3, KRT7, TGFBR3, H2BC5, DNAJB2, CXCL1, TRIM16, DEFB4A, IFIT1, VLDLR, S100A7, IL1RN, COL4A6,
PRSS23, CDKN1A, IL1B, HPGD, SPTBN1, HSPA2, TNFSF10, ADORA2B, ALOX5AP, RND3, CST1, ADAM10, ST3GAL5, SRC, IER5, SCEL, FGF9, ARL6IP5, DNMT3A, COL4A5, KLHL24, CXCL5, PPP1R15A, TGFBR2, QPCT,
CTSB, RFTN1, RSAD2, LMO3, EIF2AK3, CITED2, APOD, ITM2A, CELF2, MPHOSPH8, PEG10, FABP4, OPN3, RNF125, GPNMB, ISG20, FABP5, GLOD4, LITAF, SPRR2B, POLDIP2, GJA1, JMJD6, IRF9, ZFP36,
ALDH1A3, ALDH3A2, VSNL1, RSL1D1, FCGBP, DCBLD2, CTSA, RPL36, GPX3, CD53, CCDC88A, NEBL, CD200, DST, TPD52L1, CNTN1, TFAP2C, MYO1B, GAPDH, OAS1, KLF4, RHOB, THBD, S100A14, MAB21L1,
JUNB, EPHA2, S100A2, PDE8B, CSF1, GSDME, TENT5A, PPL, OAS2, PTGS2, PMP22, GRB2, ASS1, WASL, CLCA4, DCT, PIEZO2, SLC2A1, ITPKB, CRNN, SOX10, TNFRSF10B, LAMB1, IFIT3, EDN3,
ABCG2, CAMK2N1, FHL2, OXTR, TRMT2B, GALNT2, HACD1, FOSL2, IL1A, HEATR1, ZNF394, TUFT1, TNFSF4, IGSF3, ETHE1, ANXA1, NEDD9, ACTG2, HIGD2A, ACP1, RHCG, PKD1P1, PPP1R11, RTCA, PMEPA1,
DUSP10, CYP24A1, SOX4, CPA4, DUSP4, SHFL, GSN, SFN, USP3, GDE1, FNDC3B, GSPT1, TCTA, PRNP, CEMIP, MYC, AQP3, CHI3L2, MCL1, CXCL10, LRP4, KANK1, BSG, SEMA3B, HLA-DRA,
ABHD4, KRT14, TYR, ATP6V0E1, OAS3, H2BC12, PLIN3, BCHE, TMEM158, LYPD3, S100A11, PRAME, IGF2R, IRS2, INSL3, FBN2, EPB41L3, CD69, ARF3, TLK2, KRT23, MEN1, PHLDA2, KRT6B, ELL2

Decreased expression (249):
FGFR3 EPCAM ADD3 PTK2 NFATC3 TSPAN8 TMT1A GRAMD1C WDR7 CLDN10 WASHC4 PLK1 CLEC11A RPS4Y1 TOB1 CHEK2 DLK1 INSIG1 MDK THYN1 OIP5 ID1 PRKAR2B COMP NUSAP1
MECOM HMGB2 POLE2 ISYNA1 CASP10 ABCC4 CYP1B1 CDCA4 ASRGL1 RPA3 CRIP2 KRT19 SIRT3 CDH1 CLC STEAP1 MLF1 RBBP8 CUTC MSLN ADAM28 GRB14 TMEM38B RUVBL1 TNNT1
DAPK1 PDZK1 DCK FOXM1 IMPA2 ENPP2 ECI2 PXMP2 SPINK1 SLC3A1 ANXA6 GALNT3 SLC37A4 LEPR BANK1 NRGN THAP12 THY1 FST EIF1AY TMPRSS4 NMU FBXO3 AKAP7 HADHA
CFH PLEKHF2 NLGN4X DCXR SPC25 AGR2 ZBTB18 PTP4A3 SCGB2A1 MAD2L1 PRDX4 SLC15A2 HOXC6 CIT CAPZA2 TMPO ACAT2 GCHFR MCM5 ARL3 THAP9-AS1 NEMP1 PKP2 GALNT6 SYNGR3
TRMT5 AKR7A2 IDH2 CDT1 CBX3 BGN RCAN2 CRLF1 CDC14B TNFAIP6 MSH2 OLFM4 NDC80 PDGFRA RAD51AP1 MNS1 NPM3 SLC4A4 VNN1 TPSAB1 RMI1 TMEM165 NEK2 TBCD SELENOW
EHF PSPH RLIG1 TNNI2 ZSCAN18 RTN3 TBL1XR1 NSD2 ZBTB20 MCM2 TMC5 BAD SPON1 ITGB3BP NPAT COL14A1 IMPACT BIRC5 NUP85 VRK1 LRBA GTPBP8 LGR4 TACC3 AMDHD2
RASSF7 COMMD8 TFPI GUCY2C PIGN MCM6 GSTA1 CMTM6 RAB40B TRAPPC2L MED7 COL3A1 SCD PPP3CA NEIL3 FASN CRIP1 GREM1 PHTF2 NFU1 FGGY SPAG5 MUC16 SLC16A5 PIMREG
TK1 MYBL2 LRCH4 PAPSS1 NUDT1 CDC45 HMGN3 TWSG1 ANXA4 FXYD2 LACTB2 LBR DPYSL2 FAM149A SPA17 DHCR7 HELLS SKIC8 NME5 LIG1 RNF138 CPT1A ABHD3 IL27RA CSGALNACT2
ASCL1 ACYP1 CDKN1B KNTC1 NIPSNAP2 GUSB PMS1 HPF1 DNA2 CEP55 DPYSL3 ESRP2 PLN TMEM168 GIN1 NINJ2 ICA1 CKS1B TEX30 ASF1B SKP2 CTNNAL1 LTF SHMT2 PPP1R2
HAPLN1 DTYMK GCA RNASEH2A PRIM1 CYBA RUFY3 H1-10 ZFPM2 RACGAP1 PARPBP BIN1 PSD3 EAF2 KIF20A SPINT2 ARMCX2 KDM5D ENO1 SLC29A2 RAB28 SLC30A9 LY75 ADH5
